CRCGN013_HEPG2_24H:M20
Homo sapiens, Harmonizome dataset Carcinogenome Chemical Perturbation Carcinogenicity Signatures

diisononyl phthalate 20.0 um perturbation at 24 h in HEPG2 (Carcinogenome)

Set type: small molecule perturbation
Association: gene-small molecule perturbation associations by differential expression of gene following small molecule perturbation
Measurement: gene expression by L1000 assay

Increased expression (26):
P4HTM, ADGRE5, TIAM1, CLPX, GNAI2, RAB11FIP1, PPARG, HDGFL3, ANO1, ABCC5, ZNF589, SSBP2, DIPK1A, EPN2, CDPF1, HOOK2, KIF5C, IKZF1, STXBP2, LAGE3, UFM1, GSTZ1, MLLT11, PRR15L, SGCB,
TREM1

Decreased expression (17):
- ITFG1 (integrin alpha FG-GAP repeat containing 1)
- ALAS1 (5'-aminolevulinate synthase 1)
- GTPBP8 (GTP binding protein 8)
- PKIG (cAMP-dependent protein kinase inhibitor gamma)
- LDHD (lactate dehydrogenase D)
- SUPV3L1 (Suv3 like RNA helicase)
- PCNA (proliferating cell nuclear antigen)
- ADI1 (acireductone dioxygenase 1)
- HMG20B (high mobility group 20B)
- CCNB2 (cyclin B2)
- TXNDC9 (thioredoxin domain containing 9)
- GNAS (GNAS complex locus)
- RFC2 (replication factor C subunit 2)
- RBM34 (RNA binding motif protein 34)
- SESN1 (sestrin 1)
- PGM1 (phosphoglucomutase 1)
- OXA1L (OXA1L mitochondrial inner membrane insertase)
